# CPC016 SKB 24H-api-2-10.0

Organism: Homo sapiens
Source: Enrichr library LINCS L1000 Chem Pert
Set type: genes differentially expressed after treatment with a drug or compound
Resource: https://clue.io/

Up-regulated or higher (66):
ACKR4, ADCY3, ADRB3, AGL, AKAP13, ALDH9A1, ALDOA, ALG8, AMACR, ARID1A, ARL2BP, ASCC3, ATF7IP, ATN1, BABAM2, BHLHE40, C2orf68, CAPN10, CCDC106, CCHCR1, CDC37, CDC45, CENPM, CHAT, CLEC1B,
COL1A1, CPS1-IT1, CYTH1, DDX52, DHRS12, DMTN, DPT, EFR3B, EMG1, EPHX2, EWSR1, FBP2, GABPB1-IT1, GATA3, GGCX, GLO1, GNAI3, GOLGA2, GPATCH1, GPR161, HSPH1, IDS, IL17RC, ITGA7, KRIT1,
LGI1, MELK, NPRL3, NR0B1, NR0B2, P4HA2, PKLR, PLP2, RASGRF1, RERGL, RETREG2, RPL23AP7, SLC39A4, TERF2IP, TOR1A, ZNF593

Down-regulated or lower (68):
- CD55 (CD55 molecule (Cromer blood group))
- NOS2 (nitric oxide synthase 2)
- SNCA (synuclein alpha)
- SLC27A3 (solute carrier family 27 member 3)
- HTR3A (5-hydroxytryptamine receptor 3A)
- SRC (SRC proto-oncogene, non-receptor tyrosine kinase)
- APC2 (APC regulator of Wnt signaling pathway 2)
- CSGALNACT2 (chondroitin sulfate N-acetylgalactosaminyltransferase 2)
- POLR3F (RNA polymerase III subunit F)
- ATXN10 (ataxin 10)
- DENND2D (DENN domain containing 2D)
- DFFB (DNA fragmentation factor subunit beta)
- SQLE (squalene epoxidase)
- HUNK (hormonally up-regulated Neu-associated kinase)
- SLC17A2 (solute carrier family 17 member 2)
- ITCH (itchy E3 ubiquitin protein ligase)
- RRN3 (RNA polymerase I transcription factor RRN3)
- PLP1 (proteolipid protein 1)
- CD53 (CD53 molecule)
- DNASE2 (deoxyribonuclease 2, lysosomal)
- MTCL1 (microtubule crosslinking factor 1)
- HTR2C (5-hydroxytryptamine receptor 2C)
- SLC29A1 (solute carrier family 29 member 1 (Augustine blood group))
- GDI2 (GDP dissociation inhibitor 2)
- CRTC3 (CREB regulated transcription coactivator 3)
- AMD1 (adenosylmethionine decarboxylase 1)
- TRAM2 (translocation associated membrane protein 2)
- EBF2 (EBF transcription factor 2)
- ITGB4 (integrin subunit beta 4)
- PLSCR2 (phospholipid scramblase 2)
- SLC38A7 (solute carrier family 38 member 7)
- SLC22A1 (solute carrier family 22 member 1)
- GTF2I (general transcription factor IIi)
- PHC1 (polyhomeotic homolog 1)
- PLS3 (plastin 3)
- SERPINB3 (serpin family B member 3)
- RBM15B (RNA binding motif protein 15B)
- CLDN7 (claudin 7)
- PRKAG2 (protein kinase AMP-activated non-catalytic subunit gamma 2)
- BTG3 (BTG anti-proliferation factor 3)
- DKC1 (dyskerin pseudouridine synthase 1)
- SPATA6 (spermatogenesis associated 6)
- ATP8B2 (ATPase phospholipid transporting 8B2)
- ARHGAP15 (Rho GTPase activating protein 15)
- KIR3DL1 (killer cell immunoglobulin like receptor, three Ig domains and long cytoplasmic tail 1)
- EFCAB11 (EF-hand calcium binding domain 11)
- CRYGB (crystallin gamma B)
- ACTL7A (actin like 7A)
- SNAPC3 (small nuclear RNA activating complex polypeptide 3)
- GRID2 (glutamate ionotropic receptor delta type subunit 2)
- CALR (calreticulin)
- RFX1 (regulatory factor X1)
- ALDH6A1 (aldehyde dehydrogenase 6 family member A1)
- PGRMC1 (progesterone receptor membrane component 1)
- KCND3 (potassium voltage-gated channel subfamily D member 3)
- CEP85 (centrosomal protein 85)
- PODXL (podocalyxin like)
- BAD (BCL2 associated agonist of cell death)
- PTPRC (protein tyrosine phosphatase receptor type C)
- ELAC2 (elaC ribonuclease Z 2)
- SLC30A10 (solute carrier family 30 member 10)
- SLC38A6 (solute carrier family 38 member 6)
- TMEM258 (transmembrane protein 258)
- HUS1 (HUS1 checkpoint clamp component)
- CLTCL1 (clathrin heavy chain like 1)
- ASRGL1 (asparaginase and isoaspartyl peptidase 1)
- LILRB3 (leukocyte immunoglobulin like receptor B3)
- CRY2 (cryptochrome circadian regulator 2)
